Set: BF-94-GX05_10uM
Species: Homo sapiens
Database: Harmonizome dataset NIBR DRUG-seq U2OS MoA Box Gene Expression Profiles
Description: Dose=10uM (Novartis)
Set type: drug perturbation
Association: gene-drug perturbation associations by differential expression of gene following drug perturbation
Measurement: gene expression by RNA-seq

Increased expression (232):
SSR4, LARP6, EIF4EBP1, RPS18, SDF2L1, RPL37, FAU, RPL13A, CALR, BLVRB, P4HB, RPL28, MYDGF, ATF4, RPLP1, PPIB, RPL31, RPL12, RPL18A, C12orf57, RPLP2, RPL15, SLC3A2, RPS5, NNMT,
ECI1, DDIT4, RPS27, RPS7, MRPL13, FTH1, TRIB3, RPL10A, RPS3, SLC1A5, DDOST, RPL30, RPL7A, RPS8, RSL24D1, UPP1, CRELD2, RPL36, RPL32, SELENOM, ASS1, RPL38, RABAC1, SEC61B, PYCR1,
RPS21, RPL18, RACK1, RPS11, SSR3, RPL34, GDF15, FTL, EEF1D, NME1-NME2, RPS10, CEBPB, RPL3, RPS15A, MTHFD2, NBEAL1, RPSA, KLHDC7B, SERF2, TPT1, SEC61A1, UBA52, RPL35, RPS15, HSP90B1,
MZT2B, DDIT3, RPLP0, SSR2, SDC4, HAX1, RPL37A, RPS6, YIF1A, COX5B, NDUFB11, TSTD1, ATP6V0B, TRMT112, IFITM3, CSNK2B, HERPUD1, RPL22L1, RPL35A, EIF3K, RNF181, UXT, RPS9, RPL27A, PDIA6,
FKBP2, TMSB10, RPL8, TIMP1, SCD, PCK2, RPS17, CST3, FKBP9, COX6A1, TMBIM6, AKR1A1, IL18, HSPA5, NUPR1, SMDT1, S100A6, NDUFB9, CHAC1, RPL9, COX6B1, EEF1A1, INHBE, PRDX4, SUN3,
SYTL1, CNPY2, SEC61G, SLPI, NENF, XBP1, AVPI1, EEF1B2, GSTP1, RPS24, HYOU1, KLRC2, ASNS, TMEM205, RPS29, EIF1, MANF, RPS2, RPL26, LMAN2, TSPO, BEST1, COPE, SPRR2D, OLAH,
RPL41, CRELD1, RPL27, ALKBH7, ERGIC3, ALDH2, PFDN5, RPN2, ZNRD2, RPL22, SHMT2, RPL4, ACKR4, CCND2, FUT1, RPS4X, PHGDH, RPS26, TMED9, SLC7A11, RPL5, CEBPG, DPM3, RPS16, COX4I1,
ARHGEF2, SERP1, ERP29, WIPI1, HINT2, UBALD2, LGALS1, SLC66A1, SERPINH1, PDIA3, RPN1, FBXO32, FGF21, RPS3A, PRDX5, TXNRD1, RPL23, ZNF90, SCAND1, CCL3L1, GPX4, CLDN1, EIF4EBP3, RPL36AL, RPS12,
HM13, AK5, TMEM14C, EIF3D, NOP53, CSTB, HRK, PSMB4, CD63, UBC, FIS1, RBCK1, DHRS3, MZT2A, ELOB, WDR45, CHPF, ALDH1L2, ESRP1, TMEM219, NDUFC2, KRT7, MRPL52, RHCG, PDIA4,
EXOSC5, MTSS1, C19orf33, STC2, SLC6A9, CT45A10, SLC25A6

Decreased expression (128):
- ID1 (inhibitor of DNA binding 1)
- PMEPA1 (prostate transmembrane protein, androgen induced 1)
- JPT1 (Jupiter microtubule associated homolog 1)
- DHRS2 (dehydrogenase/reductase 2)
- CLPTM1L (CLPTM1 like)
- TGM2 (transglutaminase 2)
- VPS72 (vacuolar protein sorting 72 homolog)
- HSPA1A (heat shock protein family A (Hsp70) member 1A)
- REXO2 (RNA exonuclease 2)
- PSMD2 (proteasome 26S subunit ubiquitin receptor, non-ATPase 2)
- TPM1 (tropomyosin 1)
- MTCH1 (mitochondrial carrier 1)
- TPI1 (triosephosphate isomerase 1)
- ID3 (inhibitor of DNA binding 3)
- PKM (pyruvate kinase M1/2)
- DNAJB2 (DnaJ heat shock protein family (Hsp40) member B2)
- ENO1 (enolase 1)
- HNRNPD (heterogeneous nuclear ribonucleoprotein D)
- COTL1 (coactosin like F-actin binding protein 1)
- TAGLN (transgelin)
- XRCC6 (X-ray repair cross complementing 6)
- DNAJB1 (DnaJ heat shock protein family (Hsp40) member B1)
- TUBB (tubulin beta class I)
- TACC3 (transforming acidic coiled-coil containing protein 3)
- RRM2 (ribonucleotide reductase regulatory subunit M2)
- DNAJC8 (DnaJ heat shock protein family (Hsp40) member C8)
- MYL6 (myosin light chain 6)
- CCT7 (chaperonin containing TCP1 subunit 7)
- POTEF (POTE ankyrin domain family member F)
- NFKBIA (NFKB inhibitor alpha)
- ANXA2 (annexin A2)
- RTF2 (replication termination factor 2)
- KRT75 (keratin 75)
- EIF3B (eukaryotic translation initiation factor 3 subunit B)
- CALM2 (calmodulin 2)
- TGFBI (transforming growth factor beta induced)
- BMP4 (bone morphogenetic protein 4)
- ACTG1 (actin gamma 1)
- GNB1 (G protein subunit beta 1)
- EDN2 (endothelin 2)
- SMTN (smoothelin)
- PDXK (pyridoxal kinase)
- DPP3 (dipeptidyl peptidase 3)
- CAVIN1 (caveolae associated protein 1)
- ATOX1 (antioxidant 1 copper chaperone)
- CMTM3 (CKLF like MARVEL transmembrane domain containing 3)
- COL4A2 (collagen type IV alpha 2 chain)
- HNRNPAB (heterogeneous nuclear ribonucleoprotein A/B)
- TUBB4B (tubulin beta 4B class IVb)
- SMARCB1 (SWI/SNF related BAF chromatin remodeling complex subunit B1)
- COL1A1 (collagen type I alpha 1 chain)
- PPP2R1A (protein phosphatase 2 scaffold subunit Aalpha)
- DOCK2 (dedicator of cytokinesis 2)
- SRSF2 (serine and arginine rich splicing factor 2)
- LRRC37B (leucine rich repeat containing 37B)
- HNRNPA2B1 (heterogeneous nuclear ribonucleoprotein A2/B1)
- FSCN1 (fascin actin-bundling protein 1)
- EDARADD (EDAR associated via death domain)
- GLS2 (glutaminase 2)
- UBE2C (ubiquitin conjugating enzyme E2 C)
- PRDX1 (peroxiredoxin 1)
- WNT11 (Wnt family member 11)
- RXYLT1 (ribitol xylosyltransferase 1)
- KIF2C (kinesin family member 2C)
- CCNE1 (cyclin E1)
- SUMO2 (small ubiquitin like modifier 2)
- BIRC7 (baculoviral IAP repeat containing 7)
- TUBA4A (tubulin alpha 4a)
- CAPN2 (calpain 2)
- HRNR (hornerin)
- COL18A1 (collagen type XVIII alpha 1 chain)
- CTSB (cathepsin B)
- EEF1A2 (eukaryotic translation elongation factor 1 alpha 2)
- S100A2 (S100 calcium binding protein A2)
- FDXR (ferredoxin reductase)
- SERPINE1 (serpin family E member 1)
- CDCA4 (cell division cycle associated 4)
- CALB2 (calbindin 2)
- LDHA (lactate dehydrogenase A)
- RAN (RAN, member RAS oncogene family)
- CHD4 (chromodomain helicase DNA binding protein 4)
- EWSR1 (EWS RNA binding protein 1)
- MARCKSL1 (MARCKS like 1)
- RRP36 (ribosomal RNA processing 36)
- CKAP5 (cytoskeleton associated protein 5)
- TRIM28 (tripartite motif containing 28)
- PSMD8 (proteasome 26S subunit, non-ATPase 8)
- PGK1 (phosphoglycerate kinase 1)
- USP5 (ubiquitin specific peptidase 5)
- PPM1G (protein phosphatase, Mg2+/Mn2+ dependent 1G)
- PPME1 (protein phosphatase methylesterase 1)
- YWHAQ (tyrosine 3-monooxygenase/tryptophan 5-monooxygenase activation protein theta)
- STIP1 (stress induced phosphoprotein 1)
- FOXF2 (forkhead box F2)
- DNAJC5 (DnaJ heat shock protein family (Hsp40) member C5)
- KLK6 (kallikrein related peptidase 6)
- MFAP2 (microfibril associated protein 2)
- KPNB1 (karyopherin subunit beta 1)
- YWHAE (tyrosine 3-monooxygenase/tryptophan 5-monooxygenase activation protein epsilon)
- STMN1 (stathmin 1)
- ATP6V0C (ATPase H+ transporting V0 subunit c)
- FASTKD4 (FASTK mitochondrial RNA regulator 4)
- DHX30 (DExH-box helicase 30)
- XPO1 (exportin 1)
- FLII (FLII actin remodeling protein)
- SMARCA4 (SWI/SNF related BAF chromatin remodeling complex subunit ATPase 4)
- RBM14-RBM4 (RBM14-RBM4 readthrough)
- TCP11L1 (t-complex 11 like 1)
- CRIP2 (cysteine rich protein 2)
- ECHS1 (enoyl-CoA hydratase, short chain 1)
- DYNLL1 (dynein light chain LC8-type 1)
- ALDH9A1 (aldehyde dehydrogenase 9 family member A1)
- HSP90AB1 (heat shock protein 90 alpha family class B member 1)
- BIRC5 (baculoviral IAP repeat containing 5)
- RBM19 (RNA binding motif protein 19)
- MYH10 (myosin heavy chain 10)
- MCM3 (minichromosome maintenance complex component 3)
- TUBB6 (tubulin beta 6 class V)
- ITGB5 (integrin subunit beta 5)
- SH3BP5 (SH3 domain binding protein 5)
- MYEOV (myeloma overexpressed)
- ANXA5 (annexin A5)
- POLR1A (RNA polymerase I subunit A)
- EZR (ezrin)
- HNRNPC (heterogeneous nuclear ribonucleoprotein C)
- RAP2B (RAP2B, member of RAS oncogene family)
- GADD45B (growth arrest and DNA damage inducible beta)
- EFTUD2 (elongation factor Tu GTP binding domain containing 2)
